Organism: Mus musculus
Source: Enrichr library RummaGEO DrugPerturbations 2025
Set type: genes differentially expressed after treatment with a drug or compound
Resource: https://rummageo.com/

Up-regulated or higher (619):
Aamdc, Abca1, Abca2, Abcd1, Abhd16a, Abhd3, Abtb1, Ace, Acod1, Acox3, Actr3b, Adamts4, Adamts7, Adgrg1, Adgrl1, Adgrl2, Adgrl3, Adss1, Agrn, Agt, Agtrap, Ahdc1, Alcam, Aldh1l1, Aldoc,
Angpt2, Ankra2, Aopep, Aox1, Hap1, Aplp2, Appl2, Aqp3, Arhgap27, Arhgap42, Arhgap44, Arhgef25, Arhgef3, Arl4d, Armc3, Arnt2, Arrdc3, Asap3, Asgr2, Ass1, Atl1, Atosa, Atp1a1, Atp6v0a1, Atp6v0d2,
Atraid, Azin2, Bace1, Bace2, Bambi, Bcas3, Bcl2l11, Bcl6b, Bhlhe41, Bmf, Bmp2, Bok, Bphl, Btbd17, Btbd2, Btc, Btg2, C1qtnf1, C1qtnf12, C1qtnf6, Cadm4, Calcoco1, Calcrl, Camk1, Camk2b,
Capn5, Cartpt, Cblb, Ccdc28a, Ccdc68, Ccdc90b, Ccn3, Ccn5, Ccng2, Ccpg1, Cd1d1, Cd200, Cd248, Cd276, Cd28, Cd33, Cd38, Cd80, Cd81, Cdc42bpg, Cdh15, Cdh19, Cebpa, Celf5, Cercam,
Cerk, Chd6, Chdh, Chrm3, Chst15, Chst2, Cilp2, Ckb, CKMT1B, Clu, Cmpk2, Col16a1, Col18a1, Col4a5, Col4a6, Col5a1, Col6a1, Col6a2, Col6a3, Copz2, Coro2a, Cp, Cplx2, Cpne7, Cpq,
Cpz, Crebrf, Crlf1, Crot, Csad, Ctsd, Ctsh, Ctso, Cuedc1, Cx3cl1, Cxcr4, Cxxc4, Cyp26b1, Cytip, Dab2ip, Dapk1, Dbn1, Dbp, Dcaf8, Ddit4, Decr2, Dennd3, Dgka, Dgki, Dhx58,
Dio2, Dipk1b, Dlgap2, Dmpk, Dmrta1, Dmtf1, Dnah2, Dnai2, Dock1, Dock10, Dpyd, Drc12, Dusp2, Dyrk1b, Ece1, Edil3, Eeig1, Efhd1, Egln3, Egr2, Egr3, Eif4e3, Emc9, Emilin1, Eml1,
Emp2, Eno2, Nbl1, Epcip, Epsti1, Espn, Esyt3, Exoc3l2, F13a1, F2rl3, F8, Fam114a1, Fam117a, Fam13a, Fam174a, Fam20c, Fam234a, Fbxl20, Fbxl3, Fbxo31, Fgf2, Fjx1, Fkbp14, Fkbp7, Flot1,
Flt1, Fndc10, Fndc4, Fos, Foxl1, Foxn3, Frat1, Fuca2, Fut7, Gaa, Gab1, Gadd45a, Galnt15, Gas7, Gdf15, Gfra1, Glt8d1, Gm2a, Gmnn, Gnaz, Gnb5, Gng11, Golga7b, Gpa33, Gpr146,
Gpr158, Gprc5b, Gramd1b, Grpr, Gtpbp2, H1f10, H2az2, Hacl1, Hbp1, Hdac6, Hdx, Heca, Heg1, Helz2, Hes2, Hes6, Hexb, Hhat, Hhipl1, Hr, Hrh1, Hs3st5, Hsd17b11, Hspa2, Htra3,
Id1, Id4, Idh1, Ier5, IFI27L2, Ifih1, Igf2r, Iglon5, Il17rb, Il17rd, Il1r1, Inhbb, Inka2, Inpp5d, Inpp5e, Inpp5k, Insyn1, Ip6k2, Irf2bp2, Irf7, Irf8, Irf9, Isg15, Itga2b, Itga8,
Itgb2, Itgb5, Itm2b, Itprid1, Izumo4, Jag1, Jak3, Jup, Kansl1l, Kazald1, Kbtbd7, Kcne3, Kcnj12, Kctd1, Kctd15, Kctd2, Kdm7a, Khnyn, Kif13b, Kif26b, Klc3, Klc4, Klf9, Klhdc1, Klhl13,
Klhl24, Klhl5, Mafa, Krt13, Krt15, Ksr1, Lad1, Lgals3bp, Lgi2, Lgi4, Lgr6, Lix1l, Lpin1, Lrrc75b, Lsp1, Lvrn, Lysmd4, Maf, Maged2, Mamstr, Man1c1, Manba, Map1lc3b, Map3k5, Mapk8ip1,
Marchf10, Marchf4, Marcks, Mat2b, Matn2, Mboat2, Mctp2, Mef2a, Mef2c, Megf6, Mgp, Mgst1, Mib2, Micu2, Mims2, Mindy2, Mitf, Mmp19, Mmp28, Mospd1, Mppe1, Mrc2, Msi2, Psap, Mturn,
Mx1, Mxd1, Mxd4, Myh1, Mylip, Myo5b, N4bp2l1, Nacc2, Nbr1, Nceh1, Nck2, Nckap5l, Ncmap, Ndrg4, Necab2, Nefl, Neurl1b, Nipal3, Nlrp10, Notch1, Notum, Npas3, Cnp, Nptx1, Tec,
Nrep, Nt5e, Ntn1, Nudt13, Nwd1, Nxph3, Oaz2, Olfm1, Omp, Ophn1, Osbpl6, P2rx6, P3h3, P3h4, Padi1, Paqr4, Paqr7, Parp10, Parp12, Parp14, Parp9, Pate3, Pbxip1, Pcbp3, Pcdh7,
Pcmtd1, Pcmtd2, Pdcd4, Pde1b, Pde3b, Pde5a, Pdgfrb, Pdzrn3, Peli3, Per3, Pgpep1, Phospho1, Pid1, Piezo2, Pik3ip1, Pik3r1, Pik3r3, Pla2g7, Plagl1, Plat, Plcb1, Plce1, Pld3, Pld5, Plekhb1,
Plin3, Plod1, Plpp3, Plppr2, Plscr4, Plxdc1, Plxnb3, Plxnd1, Pnrc1, Podxl, Pou3f2, Ppargc1a, Ppp1r9b, Prdm1, Prickle2, Prnp, Pros1, Prss12, Prxl2a, Prxl2c, Psd3, Psmb9, Psme1, Ptms, Ptov1,
Ptpn13, Pxylp1, Rab11fip4, Rab3d, Ralgds, Ramp1, Rap1gap, Rbms3, Rbp1, Rdm1, Reck, Reps2, Rgl1, Rgma, Rgs14, Rgs2, RHCE, Rhoj, Rhoq, Rhov, Rigi, Rmnd5a, Rnase4, Rnf122, Rnf130,
Rsad2, Rtl1, Rtp4, S100b, Sall2, Samd14, Sardh, Sash1, Sbk3, Scara5, Scarb2, Scn1b, Scube3, Sec23a, Sema3b, Sema3f, Sema4c, Sema6a, Sema6c, Sema7a, Septin1, Serinc3, Serinc5, Serpine2, Serpinf1,
Aig1, Sgcb, Shc2, Siglec15, Sik1, Slc15a3, Slc16a10, Slc22a15, Slc27a1, Slc2a8, Slc40a1, Slc43a2, Slc7a4, Smim14, Sncg, Snn, Sntb2, Sorcs2, Xdh, Sorl1, Sox4, Sox5, Sp100, Spata18, Ssbp4,
Ssc5d, Sspn, St3gal3, St6gal1, St8sia1, St8sia4, Stard5, Stat1, Stat2, Stom, Stoml1, Styxl2, Sulf2, Sun2, Syde2, Syngr1, Synpo, Tafa5, Tap1, Tapbp, Tcf7l2, Tcim, Tcn2, Tcp11l2, Tead2,
Tecpr1, Tenm3, Tex15, Tgfb1, Tgfb3, Tgfbi, Tgm2, Thbs2, Thbs3, Thra, Timp3, Tle2, Tln2, Tlr2, Tmed4, Tmem117, Tmem132a, Tmem140, Tmem179, Tmem200a, Tmem260, Tmem65, Tmsb4x, Tmx4, Tnfrsf11b,
Trafd1, Trib2, Trim21, Trim23, Trim7, Trp53inp1, Trpm4, Tspan17, Tspan2, Ttc39a, Txndc16, Txnip, Ube2b, Ube2h, Ube2l6, Ube2ql1, Uckl1, Ulk2, Unc5b, Unc80, Upp2, Usp18, Usp35, Vegfa, VENTX,
Vipr1, Vmac, Vsir, Wbp1, Wfdc3, Wfdc8, Whrn, Xaf1, Ypel1, Ypel2, Ypel3, Ypel5, Zfand5, Zfand6, Zfp260, Zfp523, Zfr2, Zkscan7, Zscan2

Down-regulated or lower (590):
Bcat1, Noc2l, Zfp335, Cpeb2, Tdp1, H1f4, Prickle1, Apln, Ptpn21, Nrg1, Nup85, Cad, Shmt2, Ythdc2, Tgfa, Gspt1, Ahnak, Psmd3, Gart, Med29, Kras, Erc2, Acp3, Nek6, Rras2,
Mthfd1, Pus1, Mif, Iars1, Tasor2, Wdr46, Map1b, Eif3g, Ark2c, Ylpm1, Chrnb1, Tnk2, Eif6, Chaf1a, Fez2, Maff, Fmn1, C1qbp, Orc2, Amigo2, Cxadr, Myo19, Nars1, Sdcbp2, Yrdc,
Mprip, Ipo5, Hspe1, S100a11, Arhgef5, Ddx21, Sh3bp4, Epb41l2, Gtf2h1, Serpinb2, Dna2, Nup210, Pmaip1, Gemin6, Chac1, Slc29a2, Polq, Rrs1, Nop16, Wdr43, Pcdh19, Dicer1, Mrps15, Epb41l4a, Mre11a,
Larp1, Tpst2, Ak4, Igsf11, Lpin3, Crct1, Rif1, Serbp1, Nup153, Gls, Cinp, Bysl, Dock5, Tmeff2, Ptprk, Nop2, Steap1, Patl1, Ccnd3, Fbln2, Nme6, Ctxnd1, Tmcc3, Mdc1, Pik3cb,
Rrp15, Rab11fip1, Mcm2, Pfas, Cav1, Rbms2, Eif2s2, Wdr1, Dusp5, Snrpa1, Ddx39a, Lpp, Actb, Dnah6, Fhdc1, Ezr, Pwwp3b, Rassf5, Bpnt1, Mapk6, Selp, Mrpl54, Enoph1, Aimp2, Scaf4,
Cdk8, Crim1, Lyar, Ftsj3, Thpo, Krt80, Uck2, Lpcat2, Sars1, Epha2, Eif4e, Tpr, Ddx18, Hgh1, Flrt2, Lbhd1, Anxa3, Ak5, Tns3, Klf5, Tpm4, Slc39a13, Dkc1, Cct3, Fabp5,
Gdnf, Hdgf, Rwdd1, Rrp8, Tsc22d2, Aif1l, P3h2, Cnot1, Apob, Amotl2, Etf1, Trmt6, Usp15, Ly75, Kmt5a, Angptl4, Rnd1, Tmem139, Mcc, Grwd1, Naa25, Hacd4, H2ac20, Greb1l, Mtmr10,
Traf7, Rbm19, Cgn, Psmd11, Nup160, Nop58, Cavin2, Slc7a1, Fosl1, Tent5b, Pawr, Spire1, Galk1, Ugcg, Hspa9, Abce1, Tmem131, Nfkb2, Ybx3, Myadm, Cars1, Pa2g4, Thbs1, Grk5, Srrm2,
Pabpc1l, Panx1, Suox, Eif4ebp2, Cep83, Timm8a1, Bmper, Abcf2, Ahctf1, Nip7, Tnfaip3, Utp14a, Tbrg4, Exosc2, Fads3, Heatr3, H3c13, Eif1ad, Atg2b, Plcxd2, Nucleolin, Gxylt2, Zbtb37, Urb2, B4galnt3,
Ldha, Ebna1bp2, Hsp90aa1, Ppid, Sema3e, Xpo4, Ppm1g, Prkar2a, Pitpnm2, Adamts8, Hspa8, Tomm70a, Trmt61a, Myc, Rrp9, Pwp2, Thg1l, Vgll3, Ucn2, Mybbp1a, Zyx, Shmt1, Jade1, Cyld, Dnajc13,
Impdh1, Rps6ka4, Dhx37, Mrps18b, Nap1l1, Ston1, Htra1, Mdn1, E2f4, Dusp7, Tjap1, Socs6, Ccdc9b, Gjb4, Pno1, Gapdh, Rtel1, Spns2, Pgs1, Elf4, Syde1, Wdr74, Pla2g4a, Riox1, H1f1,
Cep295nl, Slc1a5, Ahsa1, Itpripl2, Ppan, Sema3c, Hat1, Prep, Pgam1, Nhs, Znrd2, Cldn1, Dis3, Ddx56, Vac14, Pola2, Actn1, Slc35a4, Hells, Pprc1, Ppm1e, Phgdh, Gpatch4, Tmem171, Rfc1, Slc19a1,
Kri1, Styk1, Nop56, Exosc10, Rapgef2, Fpgs, Ehd1, Rcl1, Hbegf, Pgbd5, Mcm10, Jmjd6, Mcm3, Rhoa, Slc35g1, Arhgap10, Birc6, Fyb2, Ddx20, Loxl4, Eif3b, Cers6, Spns3, Slc25a48, Nmd3,
Stxbp5, Il24, Gjb3, Sf1, Cpa4, Farp2, Msln, Htra2, Epb41l3, Rhobtb3, Gars1, Rrp12, Smc6, Ccnk, Eif4g1, Wdr12, Hcfc1, Nat10, Yars1, Cdc42bpa, Zpr1, Mbnl3, Prkci, Slc7a5, Nsun2,
Ddx27, Foxa2, Stambpl1, Hars1, Tdg, Trim16, Tcof1, Ctdp1, Ccn4, Huwe1, Ttc7, Glrx5, Tmem40, Ppat, Ccdc86, Wnk1, Naa15, Lcor, Syt8, Pard6b, Ptrh1, Nup214, Cnn2, Stip1, Aars1,
Pusl1, Nuak2, Plcl1, Dcun1d5, Erfe, Dhrs9, Nmt2, Tspan15, Ctps1, Mfsd2a, Bmp2k, Wwc1, Tmem238, Ccdc85b, Ipo4, Dusp14, Rrm2, Fads2, Aldh1l2, Surf2, Ankrd52, Ddah1, F2rl1, Naa50, Card10,
Myo1c, POM121C, Akt1, Ruvbl2, Rcc1, Aldh18a1, Ccnyl1, Jdp2, Tcerg1, Usp24, R3hdm1, Prpf8, Ptprq, Mtrr, Pfkl, Rgs16, Gemin5, Lrrk1, Flnb, Rap1gds1, Ngf, Tigit, Wnt7a, Csk, Shank2,
Src, Psat1, Dctpp1, Dpysl3, Btaf1, Set, Baz1a, Ammecr1, Bend3, Hspa4, Fkbp11, Nifk, Tatdn2, Asns, Foxf2, Exosc1, Nup43, Pabpc4, Gadd45b, Utp20, Lrrc59, Psme3, Epg5, Smpdl3b, Phactr4,
Cherp, Mars2, Plk2, Ttll4, Wdr77, Pfdn1, Shb, Fam111a, Fkbp1a, Fosl2, Elac2, Hnrnpab, Nol9, Nectin1, MORC2, Noa1, Naf1, Ncam1, Psph, Urb1, Steap2, Ppa1, Hmox1, Mars1, Dennd4a,
Klhdc4, Cdc25a, Tnc, Pdlim1, Wwc2, Rhob, Fancb, Mast2, Taf4b, Atic, Prss23, Fscn1, Mybl2, Srm, Cldn12, Csf1, Lss, Dnajc2, Pabpc1, Gprc5a, Lats2, Otud4, Tnpo2, Havcr2, Sltm,
Ifrd2, Cubn, Map3k14, Rars1, Bcar1, Cdc6, Skap1, Tinagl1, Ccdc124, Orc1, Mrto4, Kpnb1, Ccn1, Ltv1, Oxsr1, Xpo5, Cse1l, Map6, Sipa1l1, Abcc1, Klf7, Wdr5, Ifrd1, Spire2, Hsph1,
Tmt1b, Smg5, Ajuba, Basp1, Hspd1, Nkrf, Lamc3, Eif5a, Acot9, Rmp64, Fanca, Polr1a, Traf3, Sf3a2, Usp48, Itga3, Nol4, Trib3, Wdr18, Polr1b, Znhit6, Rpf2, Cfap69, Pdcd11, Cacybp,
Actg1, Trmt112, Dlk2, Atf4, Phldb2, E2f7, Ubap2, Heatr1, Odc1, Irs2, Serpine1, Eif2b3, Ranbp1, Tnfaip1, Sema4f, Bop1, Nol10, Nolc1, Ap2a2, Ptgs2, Usp34, Me2, Ptpn22, Wdr55, Kti12,
Rrp1b, Klk10, Ide, Pak3, Naa11, Aqp5, Adam19, Klhdc8a, Dctd, Septin11, Tomm40, Mboat1, Csnk2a2, Mthfd2

Gene list: GSE166315 5 V 3 DOCETAXEL MOUSE
Study: GSE166315
